# GSE158834 11 V 8 PALMITIC ACID HUMAN

Organism: Homo sapiens
Source: Enrichr library RummaGEO DrugPerturbations 2025
Set type: genes differentially expressed after treatment with a drug or compound
Resource: https://rummageo.com/

Up-regulated or higher (840):
RTKN, PHF23, FSD1L, GNA13, EPB41L5, HSPA14, AFF4, ELK4, LARP4B, TOMM70, KPNB1, MYL12A, ABHD14A, RNF169, DNAJC9, SCAMP3, IPO5, LAMP1, SECISBP2, TCP11L2, LYSMD1, HOMER2, GDAP2, PARP9, MFF,
SGO2, MORC3, LACC1, GOLGA8H, SPNS1, YWHAB, SH3YL1, RBBP8, GOLGA7B, TBKBP1, KNL1, ATAD3B, DONSON, SLC39A6, TCF7L1, DBT, CATSPERE, EIF2S3B, THAP3, SCG3, DDRGK1, IFRD1, ANKRD13A, SLC41A3, CNBD2,
ZNG1B, ANKRD27, PHF8, MON1B, IFIH1, WASHC2C, ARL2BP, NKAPD1, CYB5R4, ZMYND19, SMARCA1, RSRP1, ZNF611, HBS1L, SYP, DNAJC8, STXBP4, SAP30, THAP9, SYNC, COPRS, CAMLG, ALMS1, EDIL3, GAS2L1,
TOMM20, NUB1, RBAK-RBAKDN, SPG21, SPAG1, MAPK9, SNX22, ARHGDIA, AGL, STMN1, ID4, MED13, SMIM11, TRIB2, HIVEP1, RAP1GAP, ELOC, ZNF507, ADGRE5, SCGB1D1, ERI2, SCAMP5, MCM6, MIMS1, UBFD1,
TRMT6, CDKN2D, SDC4, RBBP4, LTO1, DEMA1, RNF14, GPR155, LYRM2, CEP250, TXNL4B, REL, FERRY3, GRINA, BTG1, PCDHB11, NAA50, PHC1, TMUB2, TUT7, LMBRD1, NKTR, TOR1A, STARD4, EFR3A,
RRP1B, LRRC42, TBL2, ERCC6L2, TIAL1, MFGE8, AKT1S1, FHOD1, NAT9, TRIM25, PPM1D, PDE5A, NR2F1, RNF208, MPHOSPH8, SETX, RFESD, MAT2A, HERC4, SMG5, TDRD3, TAX1BP1, CCNG2, FAM13B, ELOVL5,
PIK3C3, CDC25A, RECQL, UBE2J2, KBTBD4, PRKCD, SHKBP1, NDUFS1, PCYOX1, ZNF558, PCNT, TRMT2B, ACADSB, EPCAM, EIF3M, SNX4, TOPBP1, ETS2, MASTL, HSPA4, MTCH2, KBTBD2, GAPVD1, SOAT2, DDX19A,
QTMAN, ITPR3, DROSHA, ARMH3, RFNG, MACO1, NSDHL, SMAD2, STAU1, ALG1, DNAJC27, SEH1L, TTC14, RABL3, HTRA2, PSMA4, RNMT, MAGEF1, MARCKSL1, ZNF706, CASP8AP2, USP28, PDCD5, DCPH1, RMC1,
ZNF43, POLR1B, AIRIM, LZIC, PRR19, PVR, WDR1, RPF2, APLF, GRPEL1, MYPOP, CUTA, SFT2D1, MAP1LC3B, RNF103-CHMP3, RTL8A, ATP5MK, RRAGC, UBP1, PPL, SRRM5, SMC5, NELFCD, DHFR, GALR2,
PHACTR4, MAOA, GHITM, SCYL3, DIS3, PTTG1IP, OSBPL11, ZCRB1, NTAN1, GBA1, CTSL, GMNN, OXR1, PHC3, RIOK1, SYNJ1, MCM4, COMMD9, CYB561A3, EIF1AD, ZNF143, DZIP3, RIMOC1, INTS14, CTSV,
LIMA1, EIF2AK2, NAGPA, DOCK2, EIF1B, UBIAD1, RAD54B, RBM18, MTRF1L, MAPK8IP2, FZD5, SRMS, BCCIP, ARID3A, DPEP2, EPM2AIP1, MVB12A, PPP2R3A, KPTN, TMEM97, PLD6, HELLS, SAMD9, PELO, HEXIM1,
DRAP1, TCF19, ARB2A, PCDH9, NUP155, ERC2, VMA12, WDR48, GOLGA4, CUL5, MTMR4, CLN3, HSPE1, PDK2, SLC1A5, ATG4D, KRT19, DCAF11, ABHD17C, EMC4, CYB5A, NUDT5, SYN1, TCEAL1, ADNP2,
ACOX3, BKGD, RPP30, GUF1, MED10, ZNF335, SNAP29, ACTL8, TIPARP, SEPHS1, LAMTOR3, RNF44, DZIP1, CCZ1B, ZFYVE19, BROX, STK35, CD55, KBTBD8, LRRC45, GRID1, TUBB4A, MRPS15, AP4M1, NOL10,
SOD1, TIPE1, MISP, C6orf136, SLC66A1, ETFDH, YPEL5, IFFO2, XRCC5, C1orf174, QPCT, DHX34, FAM219A, TPM4, MMS22L, ABHD18, GTF2H1, SYS1, SAYSD1, PDK4, SLC39A10, CHAF1B, HSPA1L, CCNG1, WASHC5,
TATDN2, BPNT1, SEC23IP, NAA16, SLC35D1, KPNA3, HACD3, METTL4, HSBP1, ANAPC13, RMND5A, ZNF433, PAGR1, POPDC1, MORF4L2, GAREM2, BTN2A2, MTFR2, NPPC, RAD18, SOCS4, CCNJ, CD9, RCAN1, FAM241B,
PRPF40A, ELL3, PDP2, RAB24, ZNF93, WIPI2, WDR76, CADPS2, ATP5F1C, GBX2, COQ7, NSRP1, PSME3IP1, TMBIM1, OIP5, ZNF493, GMPS, PLS3, SRXN1, GRPEL2, ZNF730, MED22, SDCBP, USP36, ISOC2,
SNRPB2, SWAP70, ZNF83, PPP1R9B, NCBP1, SAP18, TAB3, DYNC1LI2, ZNF331, UFC1, PMEPA1, RBM4B, GIGYF1, ATG4A, TMEM198, DDX59, UTP15, CRNKL1, ZNF557, TMEM126B, FAM20B, PROB1, MTO1, TFAP2A, SKA1,
GINM1, ZNF888, ATP6V1A, CDC123, NAA25, TRMT10A, BRCC3, CEP89, PPID, ICMT, GART, ATP11B, DDX39B, COX15, NR2F6, ARCN1, PDCL3, GNPAT, PTRH2, MCCC2, ALG14, TGFBR1, NRL, MROH1, FAAP24,
PAXBP1, WBP1L, ILRUN, ENTR1, BIRC2, DDX56, IL6ST, MAGIX, MSX1, XPO4, INPP5F, MTFR1L, HTRA4, COX18, LYN, TXNL4A, CCSER2, EIF2S2, AP3B2, NOLC1, FBXW5, WDR3, PMS2, SBDS, ERCC6L,
TFRC, ARHGEF26, TIPIN, STAMBP, MINAR1, BLOC1S3, CD2BP2, CCDC86, CDCA5, CCDC142, GM2A, SAMD8, KLHL24, RGL2, CLSPN, NPRL3, GALNT3, ARL3, DCAF13, LRIG3, PAICS, KPNA4, TRMO, TADA3, MKI67,
RBBP6, PSMG1, MOB1A, USP25, ANKRD12, ESCO1, SWT1, COPG2, SLC39A8, RNF138, KIF16B, CUL3, SNAP23, FAM91A1, ZNF701, CASP2, SUGP2, MTERF3, ATP6V0D1, CCDC59, CCNE1, HAUS6, TRPM7, RFC4, CLCN6,
GPD2, MMUT, CDKL2, CNPY4, MPC1, PRDM15, ARPC5, PIP4K2B, FLVCR1, GK, NHEJ1, CUL4A, CHKA, ZNG1A, GABARAPL1, ZBTB2, BEX2, CLPX, BASP1, DPY19L3, MAP1LC3A, CTTN, GLUL, MTRF1, GNAL,
NADK, ZNF91, BAG1, RADX, YME1L1, RECQL4, PEBP1, CC2D1B, GOLGA7, EIF5B, TRMU, SEPTIN11, IRGQ, VPS18, TXNL1, DOHH, KIF14, USF3, MALT1, SHLD2, ZNF25, PHF3, SIM1, KLF9, RRM2,
HNRNPUL1, ITGB1, ROCK1, HSDL2, NDUFB6, PRDX2, GNPTG, RASGRF2, HEXA, CHAC1, FBXO9, VPS35, ZNF813, DPP3, NSMCE3, TMEM18, WDR45, DNAJB1, GCH1, GNPDA1, IDH1, ALAS1, CEP15, ATXN7L2, C8orf88,
VPS26A, RRM2B, ZNF8, ZNF761, NAA35, UBE2G2, TARS1, CASKIN2, PSPC1, FAM8A1, ACTR3, ANKRD26, SRSF6, PLTP, GRSF1, MMP24, DENND4A, TUBG1, PNPLA6, CHD1, TRIP13, PARP14, PLP2, PLEKHH3, AMN1,
UTP11, MFSD8, CEP55, SLC25A33, PLIN4, MEX3C, CENPC, BORCS7, GLRX3, PTCH1, NCOA4, ATP6V1C1, HEBP2, CIAO3, NHLRC1, DEDD2, NAA15, DDX10, MED12, JMJD6, UPF2, EARS2, IGHMBP2, B4GALNT4, SF3B6,
SYT12, C2orf76, ALDH18A1, UTP4, STK4, CAP1, OPTN, TSC22D4, CDV3, OGG1, KCNH2, PBRM1, GALNT10, TCP1, ASDURF, UPF3B, BAX, RC3H2, ETF1, EID2, ZNF850, CASK, CREM, TFE3, ATG3,
SORT1, UBXN7, PNPLA8, IFIT5, CLCN2, KIF3A, MTAP, FBXL17, MRS2, DHRS2, TMEM79, TOB1, PIPOX, TOR1B, CCT8, PNISR, UBXN8, PRADC1, DCLRE1C, RSU1, SOX4, FILIP1L, IPPK, CPTP, CHGA,
ATP5PF, TCEAL6, MSL1, VDAC3, PALB2, SLC25A4, PDS5A, SUPV3L1, SLC61A1, ABCC10, E2F1, CTSA, SIRT1, TRNT1, MTHFR, NAT8, PSME3, CENPU, INTS13, THUMPD2, WWP1, ATRX, RAMAC, SOD2, KLHL18,
PSMD12, PPP1R26, BRD7, HAUS2, PPP4R3B, NAXE, TCOF1, LRRC34, NARS1, ACBD5, RAB1B, WRAP73, SMC3, COA6, TSTD2, ADSS2, DDX46, ANGEL2, RFC3, HDAC11, ZNG1E, SVBP, ZDHHC9, MCUR1, RUNDC3A,
MMADHC, NRP1, PSMC4, HSPH1, MEA1, MED30, NOL11, RND3, SNRNP48, BUD31, RIOK3, PELI3, GPANK1, RABEP2, CDC6, NDUFAB1, PSMC3IP, MSH2, ZNF333, RER1, MBD1, FBRS, ZNF121, WASHC2A, ATP6V1H,
DLG1, RASSF1, TTF1, SBNO1, HCFC1, DSC3, GNL3L, SERAC1, PDCD4, EXOC6, ACD, PADI3, MAPRE1, VBP1, ATP6V1G1, SETD4, C5orf22, UGP2, GYS1, HPS3, RBM19, SAP30L, NIFK, SCD, HNRNPH2,
LARP7, PBX1, SCYL2, ORMDL1, PRMT3, BRCA2, STXBP5L, TAOK2, TMEM120A, ZNF165, UPF3A, UTP18, ARRDC4, DFFB, EPHA7, GNPNAT1, TUB, RPL17-C18orf32, SC5D, MOCS2, JOSD2, SLC36A4, ZFP91, APIP, CELSR3,
HYLS1, UBE2Q1, SLF2, PRXL2A, APAF1, MICU2, HERC5, ZNF441, SMARCA5, BTG3, NCBP2, SGO1, NOL9, IDE, ITGB1BP1

Down-regulated or lower (1225):
AAAS, AARS1, AARS2, AARSD1, ABCA3, ABCB7, ABCB9, ABCC5, ABCD4, ABHD14B, ABHD16A, ABR, ABRAXAS2, ACADVL, ACBD6, ACOT2, ACP6, ACSF3, ACTA2, ACTR10, ACTR1B, ACTR6, ADAM19, ADAM22, ADAMTS17,
ADCK1, ADCY1, ADCY6, ADGRA3, ADGRG2, ADGRL2, ADI1, ADORA2B, AFF2, AGAP9, AGK, AGPAT3, AGRN, AHNAK, AKAP10, AKAP12, AKAP3, AKR1A1, AKR1B10, ALDH5A1, ALDH7A1, ALDH9A1, ALG10B, ALKBH5, ALKBH8,
AMBRA1, AMFR, AMPH, ANAPC5, ANAPC7, ANGPTL2, ANKLE2, ANKRD40, ANKRD46, ANO4, ANO8, ANXA6, AP3S2, APOBEC3C, ARC, AREG, ARF3, ARHGAP44, ARHGEF1, ARHGEF6, ARID1A, ARID2, ARL6IP4, ARMC9, ARMCX2,
ARMH4, ARPIN-AP3S2, ARSG, AS3MT, ASAH2B, ASB13, ASCC2, ASRGL1, ATF3, ATF4, ATF5, ATF6, ATP13A2, ATP5MC2, ATP9A, ATPAF1, ATRAID, ATXN10, AUP1, AURKB, B4GALT2, B4GALT7, B4GAT1, B9D1, BACC1,
BACE1, BACE2, BAHCC1, BAZ2A, BCAT2, BCL2L13, BCS1L, BID, BIN3, BIRC5, BLMH, BMAL2, BMP2, BMP7, BMS1, BNIP1, BOD1, BOLA3, BOLL, BRD1, BRD3OS, BRI3BP, BRPF3, BTBD2, BTBD6,
BTG2, C12orf76, C17orf75, C19orf38, C1GALT1C1L, C1orf115, C22orf23, C2CD5, CA12, CALCB, CALD1, CALM1, CALM2, CAMK2G, CAPN2, CARS2, CBX1, CBX6, CCAR2, CCDC18, CCDC25, CCDC34, CCND1, CCND3, CCNI,
CCT7, CD44, CD99, CDC42BPB, CDC42EP4, CDC45, CDCA2, CDCA7, CDH11, CDH19, CDH24, CDPF1, CELSR1, CELSR2, CEMIP2, CENPF, CENPM, CENPS-CORT, CENPV, CEP164, CEP290, CEP57L1, CEPT1, CERK, CERS2,
CES3, CFAP36, CHD1L, CHD4, CHD8, CHST3, CHST8, CHURC1-FNTB, CINP, CIRBP, CIZ1, CKAP2L, CKAP4, CLBA1, CLDN1, CLDN12, CLIC1, CLIP1, CLMP, CLTCL1, CLU, CNIH3, CNIH4, CNOT7, CNTN4,
CNTNAP2, COA1, COA3, COG2, COG4, COL2A1, COLEC12, COLGALT2, COMMD2, COMMD7, COPS3, COPS4, COPS7A, COPS7B, COPZ1, COQ3, COQ5, CORO7-PAM16, COTL1, COX10, COX16, COX7A2L, CPNE2, CPNE7, CPSF4,
CPVL, CRCP, CREB3L2, CREBL2, CRELD2, CRK, CRTAC1, CRTAP, CRYL1, CRYZL1, CSPG5, CSRNP2, CSRP1, CSRP2, CTDSP1, CTSB, CTSO, CUEDC1, CUEDC2, CUL1, CUL7, CUL9, CUX2, CXXC5, CYB5R1,
CYB5R5, CYP24A1, CYP2J2, DAAM1, DAB2, DARS2, DBN1, DCAF5, DCLRE1A, DCP1B, DDR1, DDR2, DDX1, DDX41, DDX5, DEAF1, DEF8, DENND4B, DENND5B, DERL3, DGCR6L, DHRS11, DHRS4, DHRS4L2, DHRS7,
DHX16, DHX33, DIS3L, DLGAP1, DMAC1, DNAH17, DNAJC10, DNAJC16, DNAJC6, DNAL1, DNASE1L1, DNMT3B, DNPEP, DOCK1, DOCK5, DOK1, DPF1, DPH1, DPH5, DPH6, DPM2, DPY19L4, DPYSL2, DRAM2, DRG2,
DSG2, DSTYK, DTD1, DUS1L, DUSP12, DYNC1I2, DYNC2H1, DYNLL1, DYNLT2B, DYRK4, EEF1AKMT2, EEF1G, EEFSEC, EFHD1, EFNB3, EFTUD2, EGFR, EI24, EIF2B3, EIF3L, EIF4A1, EIF4A2, EIF4EBP2, EIF4ENIF1, EIF4G3,
ELAC1, ELAC2, ELP3, EMC1, EMC10, EML1, EMP3, ENDOD1, ENO2, ENSA, ENTPD5, ENTREP2, ENTREP3, EP400, EPHX1, EPN2, ERAL1, ERBB2, ERCC1, ERMAP, ESD, EXT1, EXTL3, EZR, F8A1,
F8A2, F8A3, FAAP100, FADS2, FAM110D, FAM120A, FAM131B, FAM167A, FAM168A, FAM216A, FAM53B, FAM78A, FAM86B1, FAN1, FARSB, FASTK, FASTKD1, FAT1, FBF1, FBXL7, FBXW7, FBXW8, FEM1B, FERMT2, FGF13,
FGFR1, FHIP2B, FJX1, FKBP10, FKBP11, FKBP9, FKRP, FKTN, FLOT1, FLOT2, FLRT2, FMNL2, FMNL3, FN1, FNBP1L, FOS, FOSB, FOSL2, FOXRED2, FRS3, FSTL1, FTSJ1, FURIN, FXYD5, FYB1,
FYCO1, GABARAP, GALNT17, GALNT2, GALP, GAMT, GAS6, GEMIN5, GEMIN6, GEMIN7, GFRA1, GGCX, GGT7, GID4, GJB2, GLB1L2, GLI2, GLS2, GLTP, GMNN, GNG4, GNPTAB, GORASP1, GPAA1, GPATCH2L,
GPATCH4, GPR101, GPR27, GPX3, GRAMD4, GRB10, GSC, GSPT1, GSTP1, GSTZ1, GTF2H4, GTF3C3, GTPBP1, GTPBP3, H1-0, H1-10, H6PD, HADHA, HADHB, HAX1, HDAC8, HDDC3, HDHD5, HEG1, HEMK1,
HFM1, HGS, HGSNAT, HIBADH, HIF1AN, HINT2, HIRIP3, HMG20A, HMG20B, HMGCL, HMGN2, HMOX1, HNRNPA1, HOXD13, HOXD8, HP1BP3, HPDL, HPS6, HRK, HS6ST1, HSD17B4, HSD17B8, HSP90B1, HSPA5, HSPB1,
HTATSF1, HYOU1, ID1, IFI16, IFNGR2, IFRD2, IFT38, IFT43, IFT46, IFT56, IFT88, IFTAP, IGSF9B, IL1RAP, ILDR2, ILK, INA, INO80C, INTS5, IPO7, IPO8, IQGAP3, IRS4, ITGA2, ITGA4,
ITGA6, ITGB3BP, ITGB5, ITPRIPL2, JADE3, JAGN1, JAM2, JTB, JUN, KAT14, KATNB1, KBTBD7, KCNC4, KCNJ8, KCNK2, KCTD20, KCTD8, KHNYN, KIAA0319L, KIF2C, KIZ, KLF10, KLF4, KLHDC2, KLHDC3,
KLHDC9, KNTC1, KRT8, KRTCAP2, LACTB, LAMA4, LAMA5, LAMP3, LAMTOR5, LANCL2, LAPTM4B, LARGE1, LDLRAD3, LDLRAP1, LGI2, LGMN, LHFPL2, LIMCH1, LIMK2, LINGO1, LNP1, LONRF1, LPAR3, LPL, LRIG1,
LRP6, LRP8, LRRC49, LRRC75A, LRRC8D, LSR, LTA4H, LUC7L, LZTR1, MACF1, MACROH2A1, MACROH2A2, MAGED1, MAGT1, MAL2, MAN2C1, MAP3K4, MAP3K6, MAP4K4, MAP7D2, MARS1, MARVELD1, MAST2, MATN2, MBLAC2,
MBOAT1, MBTPS2, MCMBP, MDH1, MED16, MED20, MED23, MED29, MED31, MEGF8, MEN1, METAP2, MEX3A, MFHAS1, MGAT4B, MGST1, MICALL1, MICU1, MIF4GD, MIOS, MKKS, MKS1, MKX, MLEC, MLLT6,
MMACHC, MMP15, MMP16, MNAT1, MOB3A, MORC2, MOSPD1, MOXD1, MPDU1, MPLKIP, MPRIP, MRC2, MRFAP1L1, MRPL16, MRPL39, MRPL40, MRPL46, MRPL48, MRPL54, MRPL58, MRPL9, MRPS11, MRPS16, MRPS26, MSRB3,
MT1X, MT2A, MTCL2, MTFP1, MTG1, MTMR1, MUS81, MUTYH, MXRA7, MYCBP2, MYO1E, MYO5A, MYOM2, NAAA, NALCN, NANOS1, NAT14, NAV2, NBAS, NCAM1, NCBP3, NCLN, NCOA3, NCOR1, NCR3LG1,
NDC1, NDRG1, NDUFA12, NDUFC2, NDUFS4, NEFL, NEFM, NEK3, NEK4, NEMF, NEURL4, NFKBIA, NHLRC2, NIBAN1, NIN, NIPAL3, NKAP, NKIRAS2, NLRP4, NME1, NME4, NME5, NMT1, NOD1, NOL12,
NOTCH1, NOTCH2, NPAS1, NPTXR, NR2C1, NRF1, NSFL1C, NSG1, NSMCE4A, NSUN4, NT5M, NTN1, NUCKS1, NUP205, NUTF2, NUTM2D, NVL, NXPH4, OGA, OGFOD3, OPHN1, OSBPL10, OSBPL5, OSBPL7, OSGEP,
OTX2, OXCT1, P3H2, P3H3, P3H4, PABPC4, PACS1, PAFAH1B1, PALM2AKAP2, PARVA, PARVB, PBK, PCBD1, PCBD2, PCDH1, PCM1, PCNX2, PCSK6, PDIA4, PDIA5, PEG10, PELP1, PEMT, PES1, PEX13,
PEX14, PEX3, PFAS, PFDN5, PFN2, PGBD1, PGM1, PHLDB3, PIEZO1, PIGC, PIGO, PIGQ, PIGU, PITPNA, PITPNB, PITPNM2, PITRM1, PLAGL1, PLAGL2, PLAT, PLCG2, PLD5, PLEKHG1, PLEKHG4, PLEKHH1,
PLK1, PLXNB2, PNMA2, POC1B, POFUT1, POGK, POGLUT3, POLD2, POLK, POLR1A, POLR1H, POLR2A, POLR3B, POLR3C, POLR3D, POMT2, PPFIBP1, PPIP5K1, PPM1F, PPP1R12C, PPP1R13B, PPP1R15A, PPP2R2A, PPP6R1, PRCC,
PRCP, PRIM1, PRKAB2, PRKD2, PRMT5, PRMT6, PRMT7, PRPSAP2, PRRX1, PSD3, PSKH1, PSMB6, PSMD3, PSMD4, PSMG2, PSTPIP2, PTCHD1, PTGER2, PTGES2, PTGFRN, PTGR3, PTK7, PTMS, PTPN21, PTPRU,
PTPRZ1, PTRHD1, PUF60, PXDC1, PXMP2, PYCR3, PYGL, QDPR, QSOX1, QTRT1, R3HCC1, RAB13, RAB15, RAB31, RAB3C, RABAC1, RABEP1, RAD52, RAD54L2, RAMP2, RANGAP1, RAPGEF3, RASGRP1, RASL10B, RBBP7,
RBFOX2, RBL1, RBM10, RBM25, RBM45, RBMS2, RCAN2, RCBTB2, RCOR1, RDH11, REEP2, REEP5, REX1BD, REXO1, RFTN1, RGS7BP, RHBDF2, RHNO1, RHOB, RHOT1, RIMKLA, RIMKLB, RIN3, RIOK2, RIOX2,
RIPK1, RNASEH2A, RNASEH2C, RND2, RNF10, RNF135, RNF157, RNF167, RNF187, RNPEP, RPAIN, RPL15, RPL22L1, RPL36A, RPL36AL, RPL4, RPLP0, RPS26, RPS27L, RPS4X, RPS6KL1, RPS9, RRP8, RSAD1, RSPH3,
RSRC1, RTCA, RTCB, RTL5, RTN1, RUNX1T1, RUSF1, RWDD2B, S100A11, SAAL1, SACK1H, SALL2, SAMD13, SAR1B, SCARA3, SCARF2, SCGB2B2, SCN4B, SCRIB, SDC3, SDF2L1, SDSL, SEL1L, SEL1L3, SELENOF,
SEMA4F, SENP3, SENP6, SEPTIN3, SEPTIN8, SERPINH1, SESN1, SESN2, SETD1B, SETD9, SFPQ, SFRP1, SGCD, SGSM2, SGSM3, SH2D4A, SH3BGRL2, SH3BP5, SH3D19, SH3PXD2A, SHPK, SIRT3, SLC12A7, SLC16A9, SLC23A1,
SLC25A11, SLC25A23, SLC25A37, SLC25A48, SLC27A4, SLC29A1, SLC33A2, SLC35A1, SLC35B1, SLC35B4, SLC35D2, SLC37A3, SLC39A14, SLC43A1, SLC44A1, SLC44A2, SLC47A1, SLC48A1, SLC5A3, SLC66A2, SLC7A2, SLC9A1, SLFN5, SLPI, SMARCB1,
SMARCD1, SMARCE1, SMDT1, SMG8, SMOX, SNAPC2, SNAPIN, SND1, SNRNP35, SNU13, SNX1, SNX17, SNX19, SNX9, SORBS3, SORCS1, SORL1, SOX11, SOX13, SP8, SPAG7, SPECC1, SPON1, SRD5A3, SRP68,
SRPX, SRR, SSBP3, SSBP4, SSR2, SSRP1, ST3GAL3, ST7L, STAT2, STEAP3, STING1, STK10, STK25, STK33, STK36, STOX1, STT3A, STUB1, STX16, STX8, SUCLG1, SUCLG2, SULT1A1, SUMF2, SUSD5,
SUSD6, SYAP1, SYCP2L, SYNE3, SYNJ2BP, TACC2, TACO1, TAFAZZIN, TAMM41, TARBP2, TARS2, TASOR, TBC1D16, TBC1D2B, TBC1D32, TBPL1, TCEA2, TCHP, TCTN3, TDP1, TEAD4, TEDC2, TEFM, TERT, TEX261,
TGDS, THEM6, THG1L, THOC7, THTPA, TIAM2, TIMM22, TIMM9, TIMP3, TJP2, TK2, TKFC, TLCD1, TLCD3A, TLN2, TM7SF2, TM7SF3, TMBIM4, TMBIM6, TMED1, TMED8, TMED9, TMEM106C, TMEM109, TMEM132A,
TMEM132E, TMEM167B, TMEM168, TMEM214, TMEM231, TMEM242, TMEM245, TMEM254, TMEM256, TMEM260, TMEM35B, TMEM39B, TMEM41A, TMEM59L, TMEM98, TMOD1, TMOD2, TMSB4X, TMTC3, TMTC4, TMUB1, TNFRSF10B, TNFRSF11A, TNFRSF12A, TNFRSF9,
TNKS, TONSL, TOX3, TP53, TPD52L1, TRIAP1, TRIB1, TRIM16, TRIM28, TRIM41, TRIM44, TRIM71, TRIOBP, TRIP11, TSC22D3, TSEN2, TSFM, TSPO, TSTD1, TTC19, TTC28, TTC4, TTC5, TTC8, TTC9,
TTI1, TTL, TUBGCP3, TUG1, TVP23B, TVP23C-CDRT4, TXNRD2, TYMS, TYW3, UBB, UBE2D4, UBE2I, UBE2QL1, UBE2Z, UBQLN4, UBTF, UCKL1, ULK2, UNC119, UNC119B, UNC13A, UNC5B, UNC5D, UQCC3, UQCR10,
USP13, USP44, USP46, USP9X, UXT, VAMP2, VANGL1, VANGL2, VARS1, VASH1, VCAN, VGLL4, VIM, VKORC1, VPS25, VPS33B, VPS45, VPS4A, VPS51, VPS54, VPS72, VRK1, VRK2, VSIG10, VTI1B,
VWA8, WARS1, WDR11, WDR19, WDR54, WDR7, WDR70, WDR75, WDR90, WNT5B, WNT9A, WSCD1, XK, XPO7, XTBD1, YBEY, YBX3, YWHAE, ZBTB22, ZBTB39, ZBTB47, ZBTB48, ZC3H7B, ZCCHC12, ZDHHC16,
ZDHHC22, ZFP62, ZFTA, ZFX, ZKSCAN3, ZMYM1, ZNF134, ZNF184, ZNF197, ZNF205, ZNF212, ZNF22, ZNF229, ZNF232, ZNF280D, ZNF30, ZNF302, ZNF32, ZNF354B, ZNF354C, ZNF358, ZNF362, ZNF395, ZNF445, ZNF48,
ZNF551, ZNF569, ZNF580, ZNF581, ZNF589, ZNF596, ZNF599, ZNF606, ZNF619, ZNF629, ZNF664, ZNF74, ZNF768, ZNF772, ZNF780A, ZNF783, ZNF837, ZNF839, ZNF862, ZNHIT6, ZSCAN21, ZSCAN22, ZSCAN25, ZSCAN26, ZWINT

Study: GSE158834
